# LJP005 MDAMB231 3H-mitoxantrone-3.33

Organism: Homo sapiens
Source: Enrichr library LINCS L1000 Chem Pert
Set type: genes differentially expressed after treatment with a drug or compound
Resource: https://clue.io/

Up-regulated or higher (17):
MAP7, NPR3, CHI3L1, SDC2, P4HA1, ABAT, SLC1A1, GSTP1, C1orf54, PRAME, IQCK, SERPINE2, GPX3, SEL1L3, CXCL5, COMP, CDH1

Down-regulated or lower (72):
TENT5A, PHLDA1, ADRB2, THBS1, MCL1, ZFP36L1, IER3, FOSL1, CD24, IKZF1, TGFBR3, CANT1, CITED2, ANPEP, CEACAM6, IER5, DDIT4, SPRY2, TSC22D2, MAFB, IRS2, NET1, TCN1, SNAI2, NFIL3,
FASTKD5, IFI27, ZC3H12A, JUN, GNAI1, ARL4C, FZD7, MYC, DNAJA1, CCN2, PTX3, NR4A2, DUSP4, GEM, AKR1C1, PLK2, ATF3, NFKBIA, SIK1, CCNF, CDKN1B, TIPARP, ARL4A, RHOB, DUSP6,
HSPA6, DNAJB1, TGFBR2, MIR22HG, AREG, DUSP5, LDLR, F2RL1, CST7, MAFF, CBR3, DCLK1, TUBB2A, CCL5, BEX1, BTG2, F3, PTGER4, FHL2, PHLDA2, BMP4, EPHA2
